# TNIK knockdown 96h MCF7

Organism: Homo sapiens
Source: Enrichr library L1000 Kinase and GPCR Perturbations
Set type: genes differentially expressed after knockdown, knockout, mutation or overexpression of the named gene
Resource: https://clue.io/

Up-regulated or higher (300):
ALKBH1, APOL5, DNAI7, EPN3, PRY, TBL1XR1, RPL23AP53, RPS19, POT1, HNRNPDL, SPATS2L, EIF2S2, TRMT13, ZPR1P1, CRHR1, HNRNPD, MON2, AFDN, RTCA, TRIM45, CELSR1, PDSS2, CPSF1, ABCC6, KAT2A,
TMEM186, ASIC3, CRHR2, RPL7A, CKB, SPHK2, BNIP3, DNASE1, DTX3, CBX2, OVOL2, CDKL5, PHLPP1, COX16, TREM2, RUSC2, PIN1P1, THRA, SPATA6, AGRP, TWNK, RARS1, PAX8, CASS4, GPSM3,
PRKAA2, KCNK15, FAM182B, PPIP5K1, MSRA, ZNF839, DEF8, QTMAN, AGBL2, SDHB, RBMX2, GJA8, HNRNPA0, RBM28, UBE2K, PEX1, NDST1, WNT8B, MRPS18A, IGFBP5, UQCC1, FGF22, WBP1L, H2AC4, NPY,
HMGA2, UTP14A, GPR12, AKAP4, PLCH1, PRUNE1, DPH5, FIP1L1, RPL41, FGF20, ENY2, TUBB7P, TMEM9B, PRDM16, FASTKD3, PPY2P, SLC16A4, PPIP5K2, EPCIP, PRLR, CCT8, MAML1, SPATA1, RREB1, LYPLA1,
KLHL28, TSFM, RCVRN, FAM120A, IFT56, MRPS7, PIGP, WNT2B, DTWD1, GATA3, TBX5, FBXO22, SUPT3H, PPIA, OR3A1, COLGALT2, PRKACA, UCHL5, TTLL5, DESI1, DNAJC6, TBC1D12, HLA-DRB4, CCDC85B, ZNRF4,
FLJ20712, LOC100507164, LRIT1, EI24, TARS2, ADAMTS13, IRGC, H2AC15, PTPN7, MTHFD2L, BFSP2, FBXO38, ARFGAP3, EPM2A, ALPK1, FKBPL, PKD1L1-AS1, CCDC198, RPS15A, PRDM9, RIF1, KDELR2, SHCBP1L, PPP1R2C, H2BC6,
IL36R, IL9, SQOR, SPTLC3, RPS23, PEX11A, SAE1, RPH3AL, TRPM3, UNC119, RAD17, TLE6, TAX1BP1, LPA, APOO, ACSM1, KRT19P2, RCC1, SSUH2, PDE7B, ARHGAP4, ADCY1, ENTPD5, GCKR, H2AC18,
MRNIP, ZNF446, PIGO, TTYH1, MOK, EEF1A1, FBXW10B, WNK1, PRDM8, PROZ, DYNC2LI1, BMP8B, PPP1R9A, NAA40, CIAO2B, EMC2, C1orf54, RPS4X, OPRD1, RPS3A, RO60, CBR1, MAU2, RPL32, C22orf31,
CC2D2B, RSL24D1, ELP6, DIO3, LOC644450, NTN1, SETD4, NAXD, SLTM, REM1, UBQLN3, ZNF280A, YJU2, SPAG4, LRRC3, EGF, TDRD1, DHX29, MS4A2, IQGAP2, B9D1, FBXO24, MAPKAPK5-AS1, RABGGTA, EXTL1,
TEX28, CAPRIN1, PSMD5, CREM, CHMP5, KRT37, CAAP1, TAS2R7, ZNF41, LSM4, ABHD10, ZNF154, THAP1, SLC25A42, APOC3, TBC1D19, RBM4, USE1, SPTBN2, DIS3, MTNR1A, RPS12, WDR74, WASF3, DFFB,
ENTREP2, ALDH8A1, GMDS, SULT1C2, H3C1, PLS1, RPA4, FKBP14, STRN4, FRMD1, BIN3-IT1, CRACDL, RPS18, DOK1, ADARB2, ADSL, DDX17, USH2A, MEOX1, ZNF280B, OR7C1, CCDC40, MACO1, ROR2, TUB,
NUDT7, NDUFB6, EDC3, PDIA2, OTUD7B, TTLL7, RPL23A, WDCP, NBR2, FARSA, ACBD4, CXCR2, MYL9, SLC35A3, PDHA1, CLCC1, TTC1, SFSWAP, C2orf42, DBP, ACOT8, CHST5, AFG2B, ZNF79, CAPZA1

Down-regulated or lower (300):
AAK1 AARS1 ABCG2 ACHE ACKR2 ACTA1 ACTN3 ADAM11 ADAM20 ADCY3 ADRA2C AGFG2 AGTR1 AIRE AKAP5 AKT3 AMELY AMPD1 ARHGEF10L ATP5MC2 AVPR1B BLCAP BMP7 BMPR1A BMPR2
BPY2 C1orf105 C3orf52 CACNB1 CACNB3 CAPN11 CARD10 CAV3 CBS CCL22 CCL25 CD2BP2 CD8B CDC34 CDH20 CDK10 CDK4 CDK6 CDSN CEACAM21 CHPF2 CHRNA2 CHRNA4 CLIC4 CLSTN3
CLTC CLUH CNMD CREB1 CRMP1 CRYBB2 CSN2 CSNK1G1 CUL2 CUX2 CYLC2 CYP2W1 CYP3A4 DKFZP434A062 DOK4 DOLPP1 DVL3 DZIP1 EDN1 EFNA2 EGLN2 EIF4G2 ELK4 EPHX3 ERBB3
ERN1 FAM124B FCN2 FEZ1 FLII FOXE3 FRMD4B FSD1 GABRQ GAL3ST4 GAS8-AS1 GDF15 GDF5 GFOD2 GNA11 GORASP1 GPATCH4 GPR161 GPR176 GPR19 GPR35 GRIN2B GRK2 GRM1 GRN
GSN-AS1 GSTP1 GTF2IRD1 GTF3C4 HCN2 HIPK3 HOOK2 HRC HRH3 HYAL4 ICOSLG IFNA17 IGF2R ILK ILRUN IQCE ITFG1 ITGB5 IVNS1ABP KDM5A KHDC1L KLF3 KLHL20 KLK13 KRT34
LARGE1 LGALS14 LGI2 LGMN LHX5 LIM2 LIMD1 LIMK1 LINC00574 LMOD1 LOC400084 LPAR2 LPCAT3 LRP1 LRRC2 LRRC41 LUZP1 LUZP2 MACF1 MAGEC2 MAP1A MAP3K2 MARK2 MATN4 MBOAT7
MEPE MFGE8 MID2 MIER2 MINK1 MKS1 MLH1 MON1B MOSPD3 MSLN MT1X MTMR3 MYF6 MYH13 MYH14 MYH2 MYH6 MYH8 MYL3 MYL4 MYO5A MYOZ1 NAGPA NAPG NEFL
NEUROD4 NISCH NLRX1 NNAT NOD2 NPAT NPEPL1 NR1H2 NRBP1 NRIP1 NRP1 NTAN1 NTN3 ONECUT2 OPA1 OR12D3 P2RX6 PAK1 PAWR PCDHA10 PCDHA2 PCDHGB5 PCYT1B PDPR PHF20L1
PIP5K1C PLAUR PLEKHG3 PLEKHJ1 POR PRKCA PRSS22 PSMB2 PSMC4 PSMC5 PSMD4 PSMD7 PSORS1C2 PTAFR PTPN1 PTPN12 PXN RAB2A RAB40A RABL6 RANBP10 RAP2B RAPSN RBM15B RBM34
RCAN3 RNF122 RNF185 RNMT RNPEPL1 RPS29 RPS6KB1 RRH SCARA3 SCN2B SEMA6A SERPINB6 SIK2 SLC19A4P SLC35B1 SLC44A1 SLC5A6 SLC5A7 SLC61A1 SLC9A5 SLC9D1 SMAGP SORT1 SPSB3 SPTB
SQSTM1 SRPX2 STAT2 STAT4 STK25 STK38 SYT2 TBC1D22B TCL6 TFDP2 TFDP3 TLK2 TMEM109 TMEM127 TNNT3 TNS1 TP63 TPM3 TRAV8-3 TRIP11 TRPC1 TRPM2 TSPAN1 TUBA3C TUBB6
TUT7 UBXN6 UNC50 UPK1A VASH2 VGLL4 VPS26A VPS35L VPS8 WASHC5 WFS1 WNT6 YKT6 YY2 ZDHHC13 ZKSCAN1 ZNF132 ZNF202 ZNF221 ZNF235 ZNF273 ZNF589 ZNF667 ZNF696 ZNHIT1
